Organism: Homo sapiens
Source: Enrichr library MCF7 Perturbations from GEO
Set type: genes differentially expressed in MCF7 cells after a perturbation
Resource: http://www.ncbi.nlm.nih.gov/geo/

Up-regulated or higher (329):
CCHCR1, LTA, STOX1, CRX, TEKT1, VWA3A, ITM2A, OCLM, RASL11B, S100Z, NKX2-2, WFDC1, CLDN2, AP2M1, LCE1E, OGN, TLCD3B, DOK5, CTRB2, HMX2, TAAR6, ERLIN1, CHMP7, COPS5, PDGFA,
PTDSS2, YBEY, DLG5, TOP1P2, OR5A1, NFYC-AS1, MCMBP, ENHO, PIP5KL1, FAM111B, CAMTA2, RPTOR, TNN, BMS1P15, TPP2, LHFPL3, ACY1, CYP11B2, CASP6, BIRC6, CCDC47, CFAP144, FKBP10, PCDHAC1, GIN1,
UBR2, LINC01133, SERPINA13P, KARS1, PPRC1, SIX5, SELENOT, LIMCH1, MIR23AHG, RNF144B, AFAP1, ADSL, CDH19, ALG12, WDR83, DPF1, VSIG2, IFT57, COL11A1, PPP4C, ZNF607, LOC100093631, TOM1L1, ADH7, SAXO4,
AFG2A, LOC440292, GCN1, RPRD1A, TNFRSF12A, ELOVL1, AKR1B10, SLC22A1, HOXD11, KANSL1, THAP9, SETD5, P4HA1, CFAP91, STAT5A, DDX4, TSPAN13, GKN1, EIF2B2, VEGFB, MIOX, SLC16A8, TFPI2, OR2T8, NKAIN4,
NXT1, NFU1, MSANTD4, MYOCD, FADS3, DPPA3, PAK6-AS1, TPRG1-AS1, OPN1MW, TOB2P1, CNDP1, CFAP100-DT, ZP1, UXS1, LGALS13, PCDHGB7, GSG1, TTC33, FBXL21P, LRRC17, LEMD1, TTTY10, WNT8A, GGH, CPSF3,
TDRD5, INGX, RAMP1, ZNF366, PCDHGB8P, LRP11, UBALD2, LYG1, TASL, COPS7B, SNCAIP, PAXIP1-DT, EPCIP-AS1, LONP1, APH1B, CTDNEP1, TRIM56, TPRG1L, NLRP4, RAB38, LINC01016, LRP5L, ELOA2, FERD3L, TAMALIN,
POLDIP2, VWCE, EPS8L3, GCKR, VHRT, RAB26, SPRR1A, DLGAP1-AS4, MRPS18A, TRIM60, SPARC, BARHL1, TSPAN3, EPHB6, UGT2B15, FETUB, FAM174A, PLOD3, ANXA7, XKR5, EFHD1, CIMIP5, STXBP5L, CPXM2, SND1,
SEC31B, OLFM3, ODF2L, TSPO, LOC149351, RPS12, SIDT2, HTR2B, NPC2, ZNF436, OR8J1, CXCL17, LINC00578, NXPE4, LINC00326, NATD1, LINC00899, SHPK, SERPINI2, MAP2K1, FBXO2, MFAP2, CAPN1, ZNF185, LINC01126,
TBCEL, ERICH5, CFAP100, ADGRG4, SLFN5, FAM120A2P, PINX1, BRAP, LINC01278, ING2, ASIC5, TECR, GCAT, PRAMEF1, TTC23L, OR2B6, SYMPK, LORICRIN, VASP, KCNV2, LLGL2, SH2D6, SOAT2, STK16, SYT7,
CEP15, TAX1BP3, FOXD4, INSL5, ALKBH3, TEX26, FSAF1, KRT26, LINC01102, FDCSP, LINC01144, FAAH, ZNF280A, ARL17B, CCN2, LINC02899, UGT2A1, SERPINC1, PNPO, SMG1P2, QARS, LOC101929550, CRISPLD1, SGCA, TAP1,
LOC285074, TOE1, AGO2, SLC52A1, CDK18, LOC202181, ACP6, CFAP95-DT, KRTAP4-8, NEURL4, NEK1, TICAM1, GOLGA6L5P, OVOS2P, PROK2, ORF1, DNAH8, WASIR2, VWC2L, EHD4, SPON1, TMEM156, HEY2, NACA4P, DLGAP3,
GSDMB, RRM1, TIMM13, SORCS1, ACTA2, UNC79, PRSS35, H4C15, LPO, LRRC57, AJAP1, GALNT16, GPR75, LTBP1, PHLDA3, PSG1, CBLN4, PPBP, TNFSF13B, CCDC122, FITM1, ARAP3, TGOLN2, ATP1A3, VCPKMT,
UNC5CL, C2orf78, SPMIP4, GLA, LINC00955, AKAP14, C1orf87, DCUN1D5, SPMIP6, MYL7, CSF3, LINC00529, MRPL9, MAFA, MS4A15, ARG2, PPP5C, MAGEB10, CRYGC, CATSPER1, CCDC180, TMEM81, TBX5-AS1, SRPRB, SDHAP2,
KCTD14, EZH1, HBZ, GNE

Down-regulated or lower (271):
ACAD11 ADCYAP1R1 AHR AICDA ANGEL1 ANKRD30B ANKRD37 ANKRD9 APBB3 ARHGEF37 ARMCX4 ATF7 ATG2A ATP5IF1 ATP6V1F ATP6V1G3 BCORL1 BID BLOC1S1 BSND BST1 BST2 C11orf68 C20orf203 C4orf17
CAV3 CBX4 CCT6B CCT7 CDC25B CDC50A CDNF CEACAM21 CENPS CEP83 CEPT1 CES5A CHAMP1 CHD1 CHERP CHIC2 CHRM5 CIAO1 CLEC12B COL4A2 CRELD1 CRIP3 CRIPTO CSPG5 CTC1
CTNNAL1 CUBN DAP3 DDIT4L DDX53 DEF6 DENND11 DHRS3 DHRS7 DNAJB11 DNAJB9 DPY19L1P1 DROSHA DTX2P1-UPK3BP1-PMS2P11 EEF2KMT EFNA4 EID2 EIF1B ELOF1 ESS2 ETV7 EXOC4 FAH FAM114A1 FAM161B
FAM174C FAM217A FBXO46 FGF21 FICD FLACC1 FLJ44715 FNBP4 FOXM1 FUCA1 FUCA2 GABRR3 GAL GALNTL5 GASK1A GATB GCNT2 GCSAML GPR37L1 GPRASP2 GRHL2 GZMK H2AX H3C2 HCG25
HRC ICE1 IDI2-AS1 IL10RB-DT INKA1 IQCK KHDC4 KIAA0485 KLHL24 KLRD1 KRT19 KRT32 LACTB LALBA LINC00314 LINC00661 LINC01111 LINC02078 LINC02908 LINC02914 LIPT1 LOC100506699 LOC100507053 LOC100507388 LOC101928418
LOC284837 LOC401010 LOC541473 LOC643085 LRP5 LYPD2 LYSMD1 MACROD1 MAGEE1 MANEAL MAP6 METRNL METTL16 MFAP1 MGAT4EP MIMS1 MIR9-3HG MRM2 MS4A3 NAT2 NCOR2 NDUFA13 NEURL2 NKAIN1 NLRP3
NOP2 NR4A2 NRAP NSMAF NUP35 NXPH4 NYNRIN OGFOD2 OR2A14 OR4C15 OR5P2 OSR1 OTOS PABPC1L2B PAK2 PCDH8 PCDHA1 PCDHA9 PDE6A PDP1 PGCKA1 PIGM PKNOX2 PLPP1 PLXNB1
PODNL1 POLR2B POP7 POR PP13439 PPBPP2 PRAP1 PRG3 PRMT6 PRR35 PSD2 PSMD6 PSMG3 PTGES2-DT PTPN12 PUDP PWAR6 RAB22A RAP2B RARB RARRES1 RASA3 REG1A REPS1 RHBG
RPP21 RPS6KA1 RRBP1 RRP36 RTEL1 RTP3 SARAF SASS6 SDF4 SEPTIN4 SERPINB7 SGF29 SLC23A3 SLC25A51P1 SLC26A8 SLC44A3 SLC66A3 SLC6A12 SLCO1C1 SLFN12 SMAD7 SMN2 SNHG21 SNORA71B SOD3
SPP2 SPRR4 SPRY4 ST8SIA4 STC1 STRC SUMF1 TAL2 TARBP1 TAS2R43 TAX1BP1 TCAP TFAP2E TFCP2L1 THSD4 TIMP3 TINCR TLR10 TMEM121B TMEM126B TMEM147-AS1 TMEM14C TMEM170A TMEM270 TMIE
TP53INP2 TSC22D1-AS1 TSLP TSPAN7 TSPAN8 TTTY3 TTTY4C UBL5 UQCRC2 UST VN1R5 WASL XPC XRCC3 ZFP36L2 ZNF140 ZNF165 ZNF473CR ZNF512B ZNF746 ZSCAN2

Set: estradiol GSE42619 mcf7:273
Study: GSE42619
